Organism: Homo sapiens
Source: Harmonizome dataset CM4AI KOLF21J CRISPRi Gene Perturbation Atlas
Set type: gene perturbation
Association: gene-gene perturbation associations by differential expression of gene A following perturbation of gene B
Measurement: gene expression by RNA-seq

Increased expression (245):
CCDC158, GPRASP3, SMIM41, ZNF324, ABCG4, PLCZ1, ERAS, DHH, PLGLB1, MAB21L3, LIX1, SPMAP2L, CABP4, SMIM22, WDR87, FPR2, SLC5A8, CRYGA, APP-DT, TTC22, CIMAP2, KLK6, ART1, IFITM10, SPMIP8,
IFT70A, CABCOCO1, DMRT1, RABAC1, SAP18, FHIP1B, TDO2, UCP3, MAGEA3, FOLR1, ELSPBP1, RASA4B, OR2B6, SELPLG, HGD, NOTO, UGT1A9, CHRND, RGPD4, OLIG2, ABCA7, CLEC14A, TOR1B, TMEM217, TAFA3,
MYO1A, OC90, SPINK14, PRDM12, HES2, LRRC10B, TDRD9, RPL3L, TLX2, CIITA, PLXNB3, ADGB, CXCL2, POSTN, TRPV5, GSTT2, ASGR1, ACOT12, SIX3, TEX53, PNLIPRP1, ADGRG7, SPI1, OR7C1, SPRR2F,
ASB5, HSPA6, RASD1, F5, LTB4R2, PROP1, SPAAR, MUCL3, CFAP299, H1-8, CBY2, WDR97, SPATA46, ENTREP2, PLAAT2, NDP, MS4A5, LRRN4CL, EDAR, TNFSF13B, PTPRB, PCDHA3, RGS9BP, ARHGDIB, SLC22A10,
P2RY4, P2RY6, MAG, ANXA13, GDF9, TAS1R1, FAM131C, C9, ALG10B, APOBEC4, TFEC, ULBP1, CATSPERD, NRN1, GAD1, TTC9B, LRRC43, ENDOU, SPTBN5, ANKS4B, CABP7, P2RX3, RHCG, C17orf107, UBQLNL,
LRRC15, FOSB, PRPF3, AZIN2, TMIGD3, IL9R, ARL13A, GNA15, KCNK4, C2CD4A, CLEC4D, CPA2, TDRD10, CALHM3, IL1B, CAGE1, WFDC8, CDHR5, KISS1, CRYBB3, VNN2, AQP7, PPP1R14C, EDN1, PAGR1,
ACKR2, ABCA13, NUTM2B, CNGB1, DEFB135, DSPP, MGP, ARMCX3, C22orf31, IL17B, LAMB3, WNT10B, NEUROD1, AMIGO3, OR51I2, TTC29, LHX5, GDPD5, NELL1, CARNS1, CMPK2, FAM9B, CHRM4, ZC3H12D, RERGL,
CYP4A22, ITPKA, EMCN, RASL11A, ANKRD1, GOLGA8N, UQCRH, ZC3H11B, OAZ1, UCHL1, RGS10, SYAP1, GPD2, CHST9, GOLT1A, GAPDH, PCDHGA1, DDX19B, GRIN2C, SERPINF2, VPS51, MLIP, TBCB, MRPS23, RGPD3,
PTPN20, ZNF283, SNAPC3, TRIM71, KANSL1L, ESD, ZNF646, ZNF382, NSMAF, PCLAF, SFT2D2, SND1, NPAS2, RNF126, LOC122526780, STOML2, C14orf119, GDPD3, NCAM2, TAPBPL, RNF40, RPL26, C12orf76, NEK6, RUSC2,
NUDT10, DGUOK, TRMT61B, KIF7, CCDC137, FANCG, MRPL49, SREBF2, NCBP2AS2, PMS2, EEF1A1, ILF2, TBL1X, CCDC92B, AARD, DEDD2, TRIM52, NEDD9, MB21D2, ATP6V1G1

Decreased expression (99):
PDGFRA, H4C1, CASQ1, BEAN1, NLRP2, PRCD, SIAE, BPIFC, FRMPD1, SPMIP4, DEFB134, CBLN1, IDUA, VPREB3, FXYD2, SUSD4, PLEKHB1, AZGP1, LGR5, RSPH6A, GJB7, MICAL1, BTBD17, TDRD6, CFAP45,
SLC17A9, NPFFR1, RPL6, PCDHGA7, TMEM238L, NMT1, HEPHL1, RSPH4A, C10orf105, DLK1, MAGEB17, SLC12A3, MAP1A, MAOB, LYG1, BBS9, ATP13A3, ITSN2, FAM149A, LDOC1, USE1, GREB1, ORC4, CUEDC1, RBM34,
GRIP2, CIART, SLITRK4, NPTX2, QRICH2, RAB3IL1, PTDSS2, CREB3, RBM18, NOP9, LMTK1, TMEM14B, ZFHX2, DPYSL3, E2F4, TMLHE, INSIG1, GNL3, PEX2, JUN, PHYHIPL, OAF, STPG4, SULT1A3, GPER1,
IDS, CLGN, TGFA, SCLY, TMEM35B, MMADHC, PRR15, ZNF550, IMP4, MED1, RBM48, TPD52L1, HACD2, BECN1, INSR, TMF1, UBXN6, ZSCAN23, KYAT3, ASL, PIWIL4, PRKCZ, OSBPL7, GDF5

Gene set: ITGA3
integrin, alpha 3 (antigen CD49C, alpha 3 subunit of VLA-3 receptor). The protein encoded by this gene belongs to the family of integrins. Integrins are heterodimeric integral membrane proteins composed of an alpha chain and a beta chain, and function as cell surface adhesion molecules. This gene encodes alpha 3 subunit, which undergoes post-translational cleavage in the extracellular domain to yield disulfide-linked light and heavy chains that join with beta 1 subunit to form an integrin that interacts with many extracellular-matrix proteins. Alternatively spliced transcript variants encoding different isoforms have been identified for this gene. [provided by RefSeq, Oct 2008] (NCBI Entrez Gene Database, 3675)
